PEX11B
Homo sapiens, CM4AI KOLF21J CRISPRi Gene Perturbation Atlas, Harmonizome

Up-regulated genes (232):
GNLY, EDNRA, ITK, CPLX3, DRC1, SCGB1A1, FITM1, PAQR4, MAJIN, PENK, SYNM, PRG2, PCDHB1, EID1, C1QL2, SELL, TGM6, C1orf232, TRIP13, MCM3, UGT2B7, HDIP1, TRPV3, SCGB3A1, TKFC,
PDYN, APOB, DBH, TMEM212, MUC22, SVOP, HS3ST6, PBK, RPA4, WNT11, GLS2, TEX13B, IL17D, LST1, KLK5, GCSAML, CYSLTR1, HIBCH, SPAG6, RORC, ATP13A5, H2AC8, LGALS2, GCM1, TSPAN19,
OR52K1, VCX3B, UNCX, LOC124903233, IRX4, CYBB, HMX3, CNDP2, HMGCLL1, NFASC, NR0B1, C1orf105, GPR68, H2BK1, MISP, FNDC7, MYOC, KIF4A, APOE, NEURL3, PASK, DDN, EPX, PLOD2, TMEM225,
SLC46A3, P2RY13, RPUSD1, NDFIP2, EVI2A, CXCR4, MAP3K19, OCM, RP1, GPR142, SLC39A5, TRIM44, ASB15, SOX14, MAGEA3, LGALS4, ERN2, PRR35, RNF17, MORC1, DHRS9, CDK4, OR52E4, EDN3, MMP10,
CLEC14A, AVP, LOC122539214, DND1, GYPA, RBM11, PRDM13, CELF6, RSPO3, MAML3, TAF5L, ASIC3, CFP, C7, PROX1, PRH2, CIBAR2, IL12RB1, PEX26, ABCA6, B3GALNT1, MYO16, FH, ANKRD34A, GCKR,
PTGDR, MARCO, KLHL41, GLYAT, AVPR1B, TUBA4B, IRAG2, FANCI, NHLRC4, ARMCX5-GPRASP2, SETD3, H1-0, BHLHA9, MMP13, ASB14, NKX6-2, PLAAT2, MOB1B, GRAP, SPATS2, FAM216B, DDX43, WDR18, CWC25, ITGAD,
GCK, PRRT1B, DPT, FABP12, PGLYRP1, LOX, OR9H1, OIT3, LOC124909439, CSTA, FAM167A, TMEM86A, PAPLN, KRT17, MMRN1, SERPINE3, MAB21L1, FBXW7, KRT20, HCRTR2, ARMH2, CARD18, MC5R, GFAP, STK11,
CCDC125, CCL5, TPRX1, CSAG1, MAB21L2, CD160, GDAP1L1, TEX48, LACTBL1, TSPAN14, CYP2C19, B4GALNT1, ZBED6, VWA3A, PATE2, BDKRB1, OR5BS1, SERPINA12, KCNE1, RAB8A, LRRK2, KCNK12, TDO2, AIRE, THSD1,
OR6J1, TUBB1, VPS35L, CLEC4D, NDP, CCDC51, PAX7, PTPRQ, OTOS, CPN2, RS1, OR52N4, CCNG2, TIMMDC1, PLA2G2C, PIWIL3, BOD1L2, ZNF10, COL20A1, PEX16, ATP2B3, ACSL1, ZNF275, SCARB2, MIOX,
DLD, KCNE4, LIPH, PRICKLE4, DAW1, TRMT112, KLK12
